CDC73 KD human GSE61601 sample 2953
Homo sapiens, Enrichr library Gene Perturbations from GEO

Study: GSE61601
Set type: genes differentially expressed after knockdown, knockout, mutation or overexpression of the named gene
Resource: http://www.ncbi.nlm.nih.gov/geo/

Up-regulated or higher (269):
AARS2 ABCA1 ACTA2 ADAP2 ADHFE1 AHI1 ALG1L1P ANOS1 APOBEC3H ARHGEF3 ARID3A ARL17A B9D2 BBOF1 BBS1 BCL7B BCL9 BEX1 BICD2 BSN BST2 BTG2 C1orf50 C3orf52 C6orf52
CA5B CALR CAND1 CANX CBX6 CCP110 CEL CELP CENPT CENPW CEP20 CEP43 CEP89 CETN2 CFAP144 CFAP161 CFAP300 CHCHD3 CHST14 CHST3 CITED2 CKMT1A CKMT1B CLCA2 CMBL
COBLL1 COL13A1 COL5A2 CPLX1 CPS1 CRELD2 CYGB DCBLD1 DHRS2 DLG4 DLX5 DNAI3 DNAI7 DPCD DPM3 DRAXIN DUSP14 DUSP3 DYNLL2 EGR1 EIF2B2 EIF2S3 EMC6 EMP1 ERRFI1
ETV4 ETV6 FARS2 FBXL2 FES FMC1 FNBP1 FOSB FOSL1 GANAB GATAD2A GDF15 GFRA2 GJA1 GLTP GSTO2 GTF2H4 H1-0 H1-2 H2AC18 H2AC25 H2AC6 H2AJ H2BC12 H2BC5
H3C11 H4C8 HABP4 HBA2 HBQ1 HIBCH HILPDA HMOX1 HRK HSDL2 HSPA1A HSPA5 HYOU1 IER3 IFT27 IMP4 INPP4B IQCK JARID2 KANK3 KDM5B KIF3B KIF5C KPNA1 LAMC3
LIAT1 LINGO1 LOC100628314 LPCAT1 MACROH2A2 MAGEB2 MANF MAP1A MAPK1 MAPK15 MAPK8IP1 MEF2C MEX3D MIMS2 MLF2 MOK MORN4 MSX2 MYBPHL NABP2 NADSYN1 NOCT NOLC1 NPAS1 NRAV
NUDCD3 NUDT16L1 ODAD4 OGFR OSCP1 OSTCP2 P3H2 PANK1 PBDC1 PCNX3 PDIA4 PFKL PHF5A PHYHD1 PIERCE1 PIM1 PIR PITHD1 PITPNM1 PLAC8 PLCL2 PODXL2 POLR2C PRPF3 PRRX2
PRUNE2 PSTK PTGR3 PYM1 R3HCC1 RBFA RBKS RBMS2 REEP2 RFTN1 RGCC RGL1 RGS2 RHBDL3 RIN2 RIOK2 RNF145 RNF150 RNF19B ROPN1L RPRML RSAD1 RSRP1 SAP18 SARS1
SAT1 SDC4 SDF2L1 SEMA3C SERPINH1 SERTAD1 SF3B2 SFN SIPA1L2 SKA2 SLC2A3 SLC30A3 SLC39A14 SLIT2 SNORD43 SNX8 SPATA18 SPON1 SRP19 SRPX STING1 STRBP STX1A SUGCT SULF2
SUMO3 SUSD6 SVEP1 SYP TAF15 TBC1D10B TBL1X TESC TFRC THAP12 THOC5 THOC7 TIGAR TLCD5 TMEM117 TMEM135 TMEM145 TMEM216 TNFRSF10D TNFRSF14 TOMM22 TOX2 TP53BP1 TP53I3 TRAK1
TRIML2 TSPYL4 TSR2 TTC33 TUBB2A TYW2 UBASH3B UIMC1 WDR54 WRAP53 XBP1 XPC ZBED4 ZCCHC3 ZNF616 ZNF618 ZNF721 ZSCAN9 ZSWIM6

Down-regulated or lower (331):
GOLIM4, GID8, SLC27A3, XIST, FZD4, IRF1, SCML1, SLC66A3, GTSE1, TMEM123, CDK6, CARD19, LOC81691, GOLT1B, RPS6KB1, GNG11, PLCB1, CBR4, SUSD2, GNG5, SHTN1, GAS2L3, SNRNP27, RAB8B, TIGD5,
ACVR1, CENPE, DXO, LMAN2L, HSD17B12, PHF23, RO60, OCIAD2, MAPK1IP1L, FANCI, LOC100130238, PGAM4, TDRD7, NECTIN3, NUDT18, CYB5R1, DR1, CNIH1, NT5DC1, DKK3, SESTD1, SSX2IP, FOLR1, CPD, TSPAN13,
PGAP3, PDLIM3, E2F2, PDHB, COMMD8, SRSF3, ARHGAP27P1, SLC35A3, PLSCR4, CEP55, LEPROTL1, C9orf78, TAF2, NUP54, NEMP1, TPD52L2, TMEM245, LYSMD2, YPEL5, MYO1D, ATP6V1D, MCOLN3, NCOA4, SH3BGRL2, IFNAR1,
PIGK, TRAK2, PRKAA1, SPART, MTREX, ABHD10, VTI1B, CENPQ, RRAS, ELOVL4, FBXO5, ADD3, SLC15A4, POLQ, CHFR, RAB11FIP2, MOSPD1, CMC1, NFKBIE, MBLAC2, WASL, SPPL2A, RPL14, ANO6, RTN4R,
CCKBR, HOOK1, PTEN, OSTM1, FERMT2, SEMA4D, SLC25A35, CCND1, SLC2A6, FYCO1, TOP2A, TRIM2, IFNGR1, WDR36, SAR1A, TGOLN2, SCRN1, HLA-B, OXR1, NMU, TGFBR3, LRRC58, CNOT6, DEPDC1B, PNPLA7,
CCND2, HIRIP3, KIF1A, ZNF319, PGM2, MAP3K20, IPO8, TMED5, DSG2, DUT, SRP72, APOBEC3B, MIB1, USP14, RBPMS2, FCGRT, MFSD6, RLIG1, VIM, SPECC1L, AP1G2, YTHDF3, SLC25A10, RDX, SRSF7,
XRCC5, BPNT2, NSUN2, LPL, CALCB, EHBP1, AIMP2, PBK, MRPL50, TFAM, SMIM13, NKX2-2, KISS1R, SCARB2, ASF1A, FAM217B, LRRC8B, CDS1, AK3, AASDHPPT, MTX3, KLHL42, RNF103, SKIC3, LEMD2,
TRPC1, NAA38, CBR3, LIN28B, PPIA, PPIC, LEF1, RAD23B, IDH1, RASEF, JOSD1, AAR2, FOXN2, GATC, HADH, DDAH1, ZYG11B, CLGN, THAP10, CRACR2B, DNAJC22, SEC62, CENPK, NETO2, RAB26,
TNFRSF12A, CDK19, SLC20A1, MRPS16, SLC30A7, PDCD4, ZNF706, ELOVL5, ESRRA, ATF5, TRIM25, MRPS7, CCT6A, STK26, CACNB3, ABHD14A, PCNP, CERS2, PNO1, SEC61A2, GUCD1, EFCAB14, TMEM14A, YPEL3, TMEM62,
RARS1, RNASEH1, PFKFB4, MASTL, YWHAZ, NIPAL3, API5, LIN7C, MTMR9, ANKRD49, SLITRK5, FAR1, PSMA2, ATPAF1, NAA20, SUMO2, CYP26B1, RSL24D1, BCAT1, RAB3GAP1, ITGAV, SLC22A5, DDX46, GPR137B, RAB18,
TRIP13, CDKN3, AP3B1, MRPL1, ARG2, ANXA2R, SACM1L, EFR3A, ARL2BP, KIAA0586, CALM1, KCNK1, ZNF518B, DCTN4, TENT5B, ZBTB3, COG6, IDNK, UROS, WSB2, UBE4B, SLK, DEGS1, PGRMC1, GPR137C,
RHBDF1, BTBD3, ANKRD46, DACT3, DKFZP564C152, KPNA2, ACLY, PPIAL4A, SERBP1, KNTC1, GPR137, CLCNKA, SLC35G1, STT3B, ELF1, FAM3C, IGF2R, VDAC1, PRXL2C, PTBP3, CDC42SE2, ANLN, NIPA1, TUSC3, CAPN5,
TMBIM6, MTR, FOXA1, PHIP, GPAT3, MYO9A, PGAM1, ARHGEF16, PSIP1, CYP2E1, UQCC2, KDSR, TATDN2, TNFAIP1, CBFB, RRN3, PANX2, ADCK2, IDH2, CDC50A, CCNC, PPP3R1, ZNF185, TTF2, HMGN1,
TMBIM4, IFI30, GAR1, C5, ATP6V1A, MTARC1
